Gene list: Farnesylpyrophosphate
Species: Homo sapiens
Database: Enrichr library LINCS L1000 Chem Pert Consensus Sigs
Set type: genes differentially expressed after treatment with a drug or compound
Resource: https://maayanlab.cloud/sigcom-lincs/#/Download

Up-regulated or higher (245):
FASTKD1, MACF1, HAL, MAGEH1, PLAGL2, EBNA1BP2, CEACAM6, DACH1, TFPI2, TYRP1, LCE2B, COL3A1, SLC46A3, WFDC2, ID4, PPT1, AMIGO2, ALG8, APOA2, CCND2, CRIP1, PLA1A, CTSH, HBB, S100A10,
PCLAF, IFI30, SFTPA2, SPAG16, KANK1, CFTR, MYC, BCHE, MGAT2, KLHDC2, MAPK1IP1L, SCGB2A1, SMAD3, PNMA8A, CEBPA, MECOM, ISOC1, PLIN2, STC2, KRT23, COTL1, PMM2, NKX2-1, AHCY, SEPHS2,
ZCCHC24, ADGRE5, NQO1, TTC39A, PAMR1, MRPS16, EPS8, ALDH1A2, ATP2C2, MRPS35, GM2A, ORM1, MSMB, NFE2, KRT1, CDC42, RNF43, ELANE, HJURP, CYP39A1, KLK8, DNAJA3, ELF3, MSX1, PCNA,
PPIG, UBE2C, ANXA6, C4BPA, HEATR1, ERBB2, IL1R1, VCL, CDK1, LGALS1, LRIG1, APMAP, MYOF, PRAME, MME, EMX2, DTL, LZTS3, PITX2, PCOLCE2, FAM120A, CMPK1, ERGIC2, QPRT, LAMC1,
SRGN, SLC24A3, CRYBG1, TIGAR, LRRFIP1, ITGA4, DSG1, PTCH1, PCYOX1L, RASSF2, ERLIN2, CAPG, TMEM45A, MPPED2, TPST2, CDC45, STAT1, UCP2, ATP2B4, GDF15, NCK1, ALDH3B2, FASTKD5, ODC1, PSCA,
EGR1, SRSF6, CDC25B, VTCN1, BDNF, ISG15, FOXF1, CASP10, CALCOCO2, LCN2, CNN1, TCN1, KLK5, FA2H, CENPU, RNASE3, RNASEH2A, CYP4B1, FAM111A, UXS1, IER2, COL1A2, IFI6, PRKD1, ADD3,
NUP93, UCHL1, IFITM3, STXBP6, MSLN, SHCBP1, ENC1, DEFB1, CSRP1, PDGFRA, SULT1C2, FBXO34, NACC2, PLBD1, RAD54B, SORL1, KLF5, MDFIC, FNBP1, HOOK2, MS4A3, STEAP1, ATP10B, ENOPH1, SPINK1,
SCNN1A, AIFM1, LGALS3, KRT2, FLG, GSPT2, IL27RA, FUS, ETNK1, TSPAN12, PTGIS, TSPAN8, PMS1, CANT1, LGALS3BP, UGT2B17, SCPEP1, UBQLN2, ACSM3, MICB, DIPK1A, E2F8, GLIPR1, OLFM4, ARG1,
TMC5, CCL20, ANKRD27, CTSV, TSPAN5, LGR5, HOXB2, GSTP1, MALT1, FERMT1, UGT2B28, ITGBL1, CLDN4, ASF1B, LDHB, KLK11, GGH, ARMCX2, CMTM6, DSC1, UPK1A, ANXA4, FOLR1, CWH43, NUDT15,
EGFL6, ANXA11, TIA1, CKB, TSPAN6, RDH11, TMED3, IMPA2, HOPX, HMGN3, CLNS1A, GLDC, RRS1, ALDH3A2, TP53I3, CPM, TACSTD2, IFITM1, QPCT, CEACAM5

Down-regulated or lower (248):
TSPAN7, CYBB, COL4A2, QKI, COX7A1, MT1M, INSM1, VAMP2, FSCN1, ENG, MCL1, PDLIM4, MSRB2, MMP9, TXNL1, ARPP19, RARRES2, IL15RA, DNAJB9, DDN, ZNF512B, SV2C, ZBED2, COXFA4L2, S100A9,
MYL1, TNC, PMP22, TBX2, SP2, THBS1, NPY1R, ADAMDEC1, PLXNC1, MFGE8, CXCL10, FAM107A, TGM2, GNB2, LOX, SDC2, CD59, ENPP1, NNMT, SCG2, AP1S2, CD14, RAB14, KLHDC3, MBD2,
ADCY1, CXCL9, KLHL41, SLC7A11, MYOT, LPAR1, PLTP, PKIG, TSPAN4, AIM2, IFRD2, LYZ, SNX7, CHST1, OPTN, IRS2, OLFML2B, PTPRN2, JAKMIP2, DNAJB4, NAIP, ASS1, C7, CLIP3, CDKN1C,
TTN, ELN, KMO, CADM1, LY6E, CASP2, LIMK2, RET, SLCO2B1, SHC1, TGFB1, HSPA6, KCND3, CYP26B1, RTN1, TSPAN13, NAMPT, ABCA2, VWF, LXN, FASN, PIK3CA, CSF1R, IGFBP4, CHGB,
EPB41L3, SPARCL1, RGS5, LMCD1, FGFBP1, STAB1, SLC2A5, SV2B, YME1L1, MAFB, ACTN2, GLUL, ACLY, SIRPA, TNNI2, FEZ1, SAT1, KRT6A, ITGB4, CRYAB, C1QB, IDO1, CHRDL1, DNAJC6, RAMP3,
ENO3, EIF2S3, AEBP1, GSTA1, NDRG1, NEO1, CCNB1, VCAM1, ATP6V1C1, SLC1A1, KRT14, PLXND1, ANPEP, GATA3, CST7, FLNA, CAST, MUC5B, PCDH9, SLC35D1, TFF1, PFDN4, DNMT1, SERPING1, PRKCD,
ACAT2, OLFM1, TUBD1, HRAS, VPS4B, UAP1, MYL2, LSS, C1QA, TNNC1, ADM, RDX, TNFAIP6, DMXL2, MBOAT7, CDK14, BASP1, RAB7A, APPBP2, CRIP2, DNAJC1, SCARB2, FLRT2, PTS, EDN1,
CD93, GBP2, HDGFL3, PPP3CA, TMEM164, SPOCK2, ADAM28, NRCAM, MAP1B, TESK1, MS4A4A, CCL8, MYBPC1, SLN, ACTA1, TMEM259, TYMP, PTMS, TGFBR3, AGAP1, CCL19, KRT19, CD163, CXCL13, NEBL,
DOCK4, SIGLEC1, BAG1, TMEM47, HSPA8, ZNF652, TMEM176B, TPM3, CDH5, BSG, TLR2, FADS2, PDE4DIP, TAGLN, SPOCK1, BSDC1, FADS3, TCF4, F3, SPTAN1, TRPS1, SCAND1, VSIG4, HMGCS1, NPDC1,
SLC6A8, OBSL1, FPGS, RHOBTB3, DERL1, LDB2, NDFIP1, RHOC, BGN, AK1, PBX3, DSG3, PYGM, RASIP1, NR1H2, DLK1, KRT6B, CELSR2, C1R, NELL2, KDELR1, MCOLN1, THBD
